PDE6G
Homo sapiens, Enrichr library LINCS L1000 CRISPR KO Consensus Sigs

Set type: genes differentially expressed after knockdown, knockout, mutation or overexpression of the named gene
Resource: https://maayanlab.cloud/sigcom-lincs/#/Download

Up-regulated or higher (247):
MFAP5, MMD, PTGDS, DCN, INSM1, MAL, KCNK3, GAREM1, ANPEP, PPP1R16B, GJA1, PTGIS, RASA4, PDGFC, F3, ZNF185, NEFH, LPAR6, SCD, EDNRA, TPBG, FGFR2, CRIP2, EEF1A2, FHL1,
SPINT2, COX7B, AREG, ID1, DYRK3, CREM, IL1R1, FGFR1, SLCO2A1, SMAD6, LAMA5, AGR2, RGS1, PDE2A, SERPINB6, CHGB, CLIC5, HYAL1, ZNF589, MX1, TEK, ACAA2, ADIPOQ, AVPI1, TGFBI,
CEACAM6, SPINK1, PLVAP, THBS4, CD52, IFI44, PDZD2, GPM6B, UPP1, CHRDL1, AMIGO2, MGLL, OAS1, MCAM, POLD4, ZBTB16, EPCAM, STOM, SST, STK10, GINS4, TCF21, QPCT, MN1, CPB1,
MALL, LGALS3BP, SYNPO, COL15A1, HERC5, NRP1, TCIM, TIE1, TMEM204, CDKN1C, SPON1, ABLIM1, SKAP2, PDE8B, HSPG2, HTR2B, TSPAN7, SFRP4, PHACTR2, RARRES2, LMCD1, RB1, VWF, BEX4, CRABP2,
AQP1, RBP1, FXYD6, ANOS1, PTPRM, MATN2, LITAF, RPS6KA2, MDK, GREM1, FBLN1, TP53I3, MSMB, COL14A1, MPDZ, AKR1C3, MAF, STON1, AKR1C1, EMP1, DHRS3, IFI6, PBX1, OAS3, REG1B,
HSPB8, MSLN, FBLN5, CLDN5, TBX3, RRAS, FLT1, PLPP3, IFIT1, ZNF532, HOPX, IFIT3, TM4SF1, IGF1, CXCL12, GSTP1, IGFBP5, AKR1C2, ELOB, CEACAM1, FAM107A, IRS2, CPE, SRGN, PTGER4,
LPL, RASSF2, THBD, SPARCL1, NPY1R, ROBO1, SDC3, ARG2, CUX1, PLTP, STXBP6, PLIN2, TNS1, DAAM2, FRZB, TXNDC9, PSMA7, CYP1B1, CLEC3B, MAPKAPK5, PLSCR1, ALDOB, RAI2, MT1M, MEOX1,
CHGA, SORBS1, EMCN, PLPP1, ADIRF, MS4A4A, AOC3, MKNK2, HEY1, GNAS, REG3A, RHOF, GRB7, CIB1, RGS5, TIMP3, ACKR1, CDH5, JAM2, PFDN4, TSPAN13, ADGRF5, MECOM, IFI44L, RNASE1,
DKK3, ADH1B, FABP4, S100P, RASIP1, ADGRL4, MPPED2, ABHD4, G0S2, PPP1R13B, MAGED2, DNAJC12, SCG3, AZGP1, AGTR1, PNMA1, C7, GPX3, NEBL, ISG15, PFKFB3, MYH11, DLC1, FOXO1, MGP,
MMRN2, HTATIP2, CD36, TM4SF4, SEMA6A, PTK2, AADAC, AHR, LHFPL6, PCDH17, PCK1, ITIH5, TGM2, MFAP4, LXN, SFRP1, IFI27, RGCC, AKR1B10, HSPA1A, TIMP4, SYT1

Down-regulated or lower (243):
ACTA1, ACVR1B, ADD3, ADGRE1, ADORA2B, AGO3, AKAP9, ANK3, ANKRD10, ANKRD12, ANXA6, APMAP, APOA2, APOBEC3A, APOBEC3B, ARHGAP22, ARHGAP26, ARL6IP5, ATP6V0E2, AVL9, B4GALT1, BBOX1, BSG, C1RL, CA12,
CALML5, CAPN2, CAPN3, CAPRIN1, CCNB1IP1, CCT8, CD1A, CD1E, CD3E, CD8A, CD9, CDKN1B, CDKN2D, CENPE, CEP350, CEP55, CHI3L1, CHL1, CHP1, CHRNA1, CIAO3, CLNS1A, CNPY3, CNTRL, COL11A1,
COL1A2, COL5A2, COL9A2, CP, CST7, CTNNAL1, CX3CR1, CXCL9, CYFIP1, DBN1, DIRAS3, DNAJB14, DNMBP, DNTT, DSG1, DYRK1A, EGLN1, EIF1AY, EIF3E, EN1, ENAH, ENC1, EREG, EXPH5, F12,
F2RL1, FABP7, FAM216A, FAM3C, FBXO28, FBXW7, FGL2, FLG, FNDC3B, FOXC1, FYB1, GALNT1, GASK1B, GLG1, GLUL, GOLIM4, GSAP, GZMA, GZMH, HIP1, HLA-DQB2, HNRNPL, HOMER3, HOXC10, IFITM2,
IFITM3, IKBKE, IKZF1, IL7, IL7R, IMPA2, IPCEF1, IPO7, KCNJ2, KIF20A, KRAS, KRT1, KRT15, KRT23, LAT2, LEF1, LGALS2, LIG4, LILRA2, LMNB1, LMNB2, LRRC17, LTF, LYPLA1, LYST,
MAGEA12, MAGEA3, MAGEA4, MAGEA6, MAP3K1, MARCKS, MB, MDM4, MEF2C, MGAT2, MIS18BP1, MMP9, MNDA, MTCL1, MUC5B, MYB, MYBPC2, MYL1, MZB1, NAA15, NDC80, NFAT5, NKG7, NOX1, NPC2,
NPRL2, NR1D2, NRGN, NRN1, NUDT3, NUP133, NVL, OXA1L, OXR1, OXTR, PADI2, PAK1, PAPSS1, PDHX, PDP1, PF4, PGGHG, PIK3R1, PIP, PKM, PLPP2, POSTN, PPBP, PRF1, PRR7,
PTGDR, PTGFR, PTK7, PTPN2, PTPN3, PTX3, RAB14, RABGAP1L, RAD23B, RASGRP1, RCAN1, RCHY1, RCN2, RESF1, RETREG1, RGS4, RNASE2, RNF167, RPH3A, RPS4Y1, RXRA, S100A12, S100A7, SATB2, SCGB1D2,
SCGB2A1, SCGB2A2, SCO2, SCYL3, SHTN1, SIRT3, SLC16A3, SLC26A2, SLC2A3, SPAG1, SPAG6, SPIN1, SRD5A1, STAR, STEAP3, SVIL, SYNJ2, TCFL5, THAP12, TIA1, TIPRL, TLR2, TLR4, TMEM14A, TMEM45A,
TMPRSS3, TNFRSF10B, TNFSF4, TNNC2, TNNI2, TOR1AIP1, TTN, TUBB4B, UAP1, UFL1, VTCN1, WFDC2, YBX3, YME1L1, YWHAE, ZBTB18, ZNF124, ZNF638
